Set: Uridine_NCI-H596
Species: Homo sapiens
Database: Harmonizome dataset Tahoe Therapeutics Tahoe 100M Perturbation Atlas
Description: Uridine perturbation in NCI-H596 cell line (Tahoe Therapeutics)
Set type: drug perturbation
Association: gene-drug perturbation associations by differential expression of gene following drug perturbation
Measurement: gene expression by RNA-seq

Increased expression (91):
NRG1 NDRG1 CTNNA1 MATR3 RPS2 FLNB CRIM1 HNRNPA2B1 XPO1 FNDC3B HNRNPC PCBP2 NAMPT HSPH1 PABPC1 TPD52 SRRM2 SMURF1 ARID4B OGA PPP2R2A HELZ DSCAM HSPA5 SPAG9
MSI2 INHBA SPTBN1 KANSL1 ITGA6 RICTOR KMT2C JMJD1C HSP90AB1 TMEM123 ZNF292 RBPJ ERO1A MED13 IGFBP3 ENO1 PKM RBM25 PGK1 NAV1 FMNL2 TNRC6B PLCB1 OXR1 HMGA2
GPC6 MKLN1 ASPH RPS8 LMO7 LMNA SQSTM1 RTN4 NAP1L1 RBM39 ELL2 NKD1 ACTG1 DST NALF1 PLOD2 SLIT2 MYO10 PDE8A AKAP12 ROBO2 MORF4L2 RORA RAD51B NF1
STC1 ATXN1 PTK2 PSD3 SMYD3 ARID1B SEMA3A ARRDC3 TAX1BP1 SETD5 GBE1 SND1 CALR RUNX1 GOLGA4 RPL11

Decreased expression (91):
GAPDH VIM VCL POTEF TMSB10 IGF2BP2 CD44 FTL FN1 ERC2 TANC2 RPL35A EFNA5 EGFR TPM4 HSP90AA1 RPS12 MYO1E DCBLD2 MT2A MCL1 EXT1 RPS3 FTH1 RAB7A
USP34 RPL26 IMMP2L LOC102724023 HLA-B GPRC5A SLC38A2 YBX3 TXNRD1 SP100 KIF5B RPLP1 SLC25A37 NIPBL CXCL8 PPFIA1 MYO6 PRRC2C PDE4D TRIO IGF2 ITGB1 CANX MAP4 LDHA
ATP2B1 KMT2E CCNI SLC2A3 CD55 HSP90B1 YWHAZ NCOA3 ASCC3 RPS6 RPL19 SBF2 RPL31 B2M PRKCA PDE10A COL6A3 MMAB RPS24 TPT1 AGAP1 UBE2D3 P4HB RPL37A SERPINE1
H3-3B PIAS1 ARB2A LRRFIP1 TXNIP EIF1 EEF2 SLTM PTMA HDAC9 MYOF PITPNC1 MACF1 HDLBP KTN1 AKAP9
